Silenced gene: ACBD3
Species: Homo sapiens
Database: CM4AI KOLF21J CRISPRi Gene Perturbation Atlas, Harmonizome

Up-regulated genes (208):
UROC1 MYH13 DCAF4L1 TMEM35A HSD17B13 ARMH2 YME1L1 PPP1R3A APOBEC1 RXFP2 PGM5 SLX1A NXPE1 PDYN CPSF4L CEBPE SEC61G OR14J1 C6 CD55 ALCAM LRRC38 CA5B TLR9 LPXN
NPB WWOX PYHIN1 SLC30A5 PHGR1 NPIPB8 CDYL2 SLX1B ABCA13 MS4A15 ACKR5 HECW1 SLC34A3 CLEC4D TTLL2 GSTM2 MRPL44 ROPN1 CRYGA ALG12 PLAAT2 MYO15A ADTRP CYP4A11 COL6A5
RNASE6 FAM114A1 ICAM2 MTTP B3GNT8 CFHR3 ENDOU CRB1 DERPC DNAJB13 IL36G GNAQ NPRL3 IGFBP4 CRIP3 ZNF831 POTEF PKDREJ HELT PLA2G1B HDLBP ROPN1L DIRAS3 NANOS2 SLC5A8
RNF148 PTPRC RGS4 WFDC9 DNAAF3 MEIS1 SFXN1 ABCA8 UMAD1 RAX IL6 TRIM64B CTNNA2 DAPL1 FGF8 NTRK1 KAZALD1 ANXA13 TPBGL ZNF700 EPHX3 COL6A1 FANCD2 SLC5A7 FAM240A
CLK3 TNFRSF19 MPP4 FAM209A SF3B2 ADGRG1 TMEM41A KDM1B KLF2 SLFN12L POM121L2 MRGBP PIK3R2 TSPYL6 CYP3A4 NPIPA8 DDX53 MAB21L1 AICDA NIPA1 ARHGEF3 KCNS2 LRTM2 KHNYN TEX26
PSKH2 MIP OCSTAMP SDR16C5 AUTS2 LY86 DEPDC1B KCNE4 ZNF679 CRYGB NDUFA12 JAKMIP2 APOH KCNA1 ZBTB11 STEAP1 CD8A LRTM3 TPH1 CST4 BCL2A1 MBD6 TEX35 IPO11 SVOP
RESP18 ZNF556 GLYAT GPAT2 BIN2 CCR3 AGPAT2 MYO10 CIB4 ARL15 CXorf58 KLRF1 LTA TMEM65 NT5C1B ASTL SELE ZCCHC7 GOLGA6L2 TMEM276-ZFTRAF1 ADAD2 SPMIP1 CFAP97D1 CIMIP6 CALU
CPLX4 KDR TNFSF15 LRRN4CL RNASE13 ALK SLC12A3 CLDN9 CIMIP4 EDC3 ODAPH TAT XKR3 FOXD1 DYDC1 PRB4 IL17REL LYVE1 SLC2A4RG PRR20G PTCRA H4C14 TM4SF4 CYLC1 IL10RA
MYO9A MAGEB17 CCN4 TMEM212 CTAGE9 CTSF AHDC1 BAP1
